Organism: Homo sapiens
Source: Enrichr library LINCS L1000 Chem Pert
Set type: genes differentially expressed after treatment with a drug or compound
Resource: https://clue.io/

Up-regulated or higher (78):
- A2M (alpha-2-macroglobulin)
- ABCA1 (ATP binding cassette subfamily A member 1)
- ABCC3 (ATP binding cassette subfamily C member 3)
- ADCY1 (adenylate cyclase 1)
- AMIGO2 (adhesion molecule with Ig like domain 2)
- ANKRD36B (ankyrin repeat domain 36B)
- ANXA4 (annexin A4)
- ARAP2 (ArfGAP with RhoGAP domain, ankyrin repeat and PH domain 2)
- ASAP2 (ArfGAP with SH3 domain, ankyrin repeat and PH domain 2)
- AZGP1 (alpha-2-glycoprotein 1, zinc-binding)
- CALML5 (calmodulin like 5)
- CAMK2N1 (calcium/calmodulin dependent protein kinase II inhibitor 1)
- CCDC85B (coiled-coil domain containing 85B)
- CCND1 (cyclin D1)
- CCNG2 (cyclin G2)
- CIRBP (cold inducible RNA binding protein)
- CLEC2B (C-type lectin domain family 2 member B)
- COL18A1 (collagen type XVIII alpha 1 chain)
- CREB1 (cAMP responsive element binding protein 1)
- CXCL3 (C-X-C motif chemokine ligand 3)
- CYBRD1 (cytochrome b reductase 1)
- DALRD3 (DALR anticodon binding domain containing 3)
- DARS1 (aspartyl-tRNA synthetase 1)
- DGLUCY (D-glutamate cyclase)
- DKK1 (dickkopf Wnt signaling pathway inhibitor 1)
- DLK1 (delta like non-canonical Notch ligand 1)
- DNAJB2 (DnaJ heat shock protein family (Hsp40) member B2)
- EPS8 (EGFR pathway substrate 8, signaling adaptor)
- F13A1 (coagulation factor XIII A chain)
- F2R (coagulation factor II thrombin receptor)
- FBXW4 (F-box and WD repeat domain containing 4)
- FN1 (fibronectin 1)
- FNBP1 (formin binding protein 1)
- GSN (gelsolin)
- HMGA2 (high mobility group AT-hook 2)
- HOPX (HOP homeobox)
- IGBP1 (immunoglobulin binding protein 1)
- IMPDH2 (inosine monophosphate dehydrogenase 2)
- IRS1 (insulin receptor substrate 1)
- ITPR3 (inositol 1,4,5-trisphosphate receptor type 3)
- ITPRID2 (ITPR interacting domain containing 2)
- KLF7 (KLF transcription factor 7)
- KLHL21 (kelch like family member 21)
- LORICRIN (loricrin cornified envelope precursor protein)
- MAP4K4 (mitogen-activated protein kinase kinase kinase kinase 4)
- MAPK13 (mitogen-activated protein kinase 13)
- MAST4 (microtubule associated serine/threonine kinase family member 4)
- MCOLN3 (mucolipin TRP cation channel 3)
- MGLL (monoglyceride lipase)
- MXRA7 (matrix remodeling associated 7)
- NOTCH2NLA (notch 2 N-terminal like A)
- NT5E (5'-nucleotidase ecto)
- PAN2 (poly(A) specific ribonuclease subunit PAN2)
- PDGFC (platelet derived growth factor C)
- PIK3IP1 (phosphoinositide-3-kinase interacting protein 1)
- PLAT (plasminogen activator, tissue type)
- PLIN2 (perilipin 2)
- RALA (RAS like proto-oncogene A)
- RAMP1 (receptor activity modifying protein 1)
- RANBP2 (RAN binding protein 2)
- RASGRP1 (RAS guanyl releasing protein 1)
- RPL36 (ribosomal protein L36)
- RPS4Y1 (ribosomal protein S4 Y-linked 1)
- SAT1 (spermidine/spermine N1-acetyltransferase 1)
- SELENOP (selenoprotein P)
- SLC25A24 (solute carrier family 25 member 24)
- SOX4 (SRY-box transcription factor 4)
- SPATA20 (spermatogenesis associated 20)
- SPP1 (secreted phosphoprotein 1)
- SRPX (sushi repeat containing protein X-linked)
- STX1A (syntaxin 1A)
- SYNGR3 (synaptogyrin 3)
- TFPI2 (tissue factor pathway inhibitor 2)
- TKTL1 (transketolase like 1)
- TRAK2 (trafficking kinesin protein 2)
- TYRP1 (tyrosinase related protein 1)
- VNN1 (vanin 1)
- ZNF91 (zinc finger protein 91)

Down-regulated or lower (107):
AARS1, AKR1C3, ALDH1A1, ALDH2, ASNS, ASS1, ATP1B1, BNIP3, BST2, C1S, CBS, CCND2, CD24, CDC25A, CDC42, CDC6, CEACAM5, CLU, CXCL9, CYCS, CYP4B1, DDIT4, DHCR24, DTL, EIF4EBP1,
EIF5A, EMP2, ENAH, EPB41L3, FEN1, FKBP14, FOLR1, GARS1, GBP1, GINS1, HAT1, HK2, HMGCS1, HNRNPR, HSPB8, ICMT, IGFBP2, IMPA2, KLK11, KRT13, KRT4, LIMCH1, LMNB1, LRRC59, LSM1,
LSM5, LUM, MARS1, MCAM, MCM2, MCM3, MCM5, MCM6, MLLT11, MTHFD2, MYBL2, MYCBP, NME1, P3H2, PCLAF, PCNA, PCP4, PGAM1, PGD, PHGDH, PLAC8, PLOD2, POLE2, PPIC, PPP1R3C,
PSAT1, PSENEN, PSPH, PTGDS, RFC4, RRM2, S100A8, SEL1L3, SKP2, SLPI, SMCO4, SPRR3, SPTSSA, SQLE, SRGN, STC2, TACSTD2, TARS1, TFRC, TMEM47, TMEM97, TNNC1, TUBG1, TYMS, USP1,
WARS1, XPOT, YARS1, YME1L1, ZDHHC6, ZFP36L1, ZWINT

Gene set: LJP005 HS578T 24H-NVP-BEZ235-0.04
